Organism: Homo sapiens
Source: Enrichr library LINCS L1000 Chem Pert
Set type: genes differentially expressed after treatment with a drug or compound
Resource: https://clue.io/

Up-regulated or higher (156):
CEP85, ARF3, GOLGB1, PSPH, DICER1, GLI2, CIZ1, ITGB3, ADH5, GNAI3, ATP5MJ, TIMP2, RBM15B, ITPR1, PPP1R16B, HLA-DRA, CLEC16A, SLC2A6, CACNA1D, CNPY2, KHDRBS3, GPD2, HSPH1, APMAP, CACNB2,
EPB41L1, RARB, COPZ1, PMP22, ENPP1, SPP1, PTK2B, ANKRA2, CRISP1, VWA7, NPM1, BEST2, ARHGDIA, BZW1, CFH, FBXO21, CCDC59, ALAS1, PPP1R3D, EDEM2, CERS4, DHRS12, KAT7, COMT, RASA1,
DDX52, EXOG, PNP, CDKN2A, PSEN2, CDC14B, FAM53C, AURKA, NR2F6, EN2, PLPBP, CHRDL1, DCUN1D4, PRCP, DYNLL1, CHMP6, TGM2, AKR1C2, ACAT2, CRBN, SORBS3, CPNE6, EIF2D, CREB1, RHOV,
DTL, GNB5, ZNF586, PNKP, EPS8, ST3GAL6, APLP1, CCNA1, ATP6V0E1, PMPCA, LSM14A, NPAS2, ALDOB, EPHA3, DR1, ERV3-2, CCKAR, ATRX, C11orf71, PRY, ACAA2, DMTN, B4GALT4, ADAMTS8, DAG1,
TMEM97, NPBWR2, EPS15, CHMP1B, KCNF1, DNAH6, MELK, DNMT3L, SYTL2, CCNA2, ABCC8, DERA, FAM174B, C2CD3, AKAP9, DCTD, BMP15, RFC5, TMEM230, CDC40, GSC2, SLCO5A1, CTSS, FAM234B, ANK1,
GTF2E2, CACNA1I, SPAG7, CXCL3, ABCC6, GDF10, AASS, AKR7A2, NOTCH1, FOXC2, EI24, AKR1C3, APLNR, WWC2, CA5BP1, EDDM3B, PRKCQ, APOE, PNLIPRP2, PRPH, DYNC1LI1, WASHC3, RAB3GAP2, COL1A1, SLC17A7,
EDEM3, NFIB, GRIK5, ZNF816, MAP3K4, ITGB4

Down-regulated or lower (179):
CRISP3 LILRB3 ASGR1 DUSP4 IFI44L EIF3G AMIGO2 GH1 CCNH ATP4B CRK NAV2 CAPN1 HNRNPL SPTAN1 CAPNS1 CD24 GAR1 CLCA1 CASP6 COA1 PIGB FBN2 AASDHPPT EFCAB14
RACK1 SLF2 FBN1 CYP1A2 SHB MOG CR2 PUM2 RECK DKFZP434A062 ICA1 FBLN2 FBXL18 CETN3 RIDA IL22RA1 MAP2K3 ACSBG1 CRYBB2P1 RBM48 MTFR1 APOBEC3B SNCA DHDDS AKAP9
ZKSCAN5 DOK4 DAXX APAF1 CROCC BAD DUSP3 HESX1 COL6A1 CSTF1 DOK2 TIMM17B ATP8B2 ADGRE5 NIBAN1 AMD1 CCDC40 BCS1L MYL9 ACSL5 CLU CPSF7 CDKN1A CDC42 CALY
DMAC2L AURKA LYRM1 APOBEC3A ACTR5 FN3K ATP6V0C BLK COL5A1 BTN3A1 ANXA2P3 ADD3 ULK2 IRF5 LINC01565 GYS1 KCNJ13 ME2 CYP1A1 YRDC CDC14A ACTB TRPV6 DCAF7 MAPKAPK2
CASP3 INF2 GRK3 CCL22 ERLIN1 DPY19L2P2 PCLAF HNRNPH3 CDKL5 RPL39L ANKRD36BP2 DIAPH1 NUS1P3 MYBL2 LSR GZMB DDX43 SRC ARFGEF1 ZC2HC1C GLOD4 CES3 ASIC3 CAPN2 UBE3B
OXCT1 DHRS2 EIF1 P2RY13 BAZ2A DOK1 PIGK MFNG ZMYM2 HLA-DMA CRIPT G6PC2 BCKDHB KNG1 GPR65 DCP1A DPH5 CNPY2 FBXO11 KARS1 FGFR2 CYP2A7P1 CDKN2D EED NPAS2
CCDC81 EAF2 AOX1 LINC00574 GPR161 FTSJ1 NUP210 EVPL CNOT6 AKT1 YJU2 ARB2A HR44 TRAPPC6A PLEKHH3 PDE4DIP NRP1 BLOC1S1 ARMH3 CAMK2G CBX8 MAPK9 ABI2 DNAH9 SMNDC1
MICALL1 CLINT1 PSME2 HILPDA

Gene list: CPC014 VCAP 24H-h7270-10.0
